Gene set: GRAP2
Species: Homo sapiens
Database: Harmonizome dataset LINCS L1000 CMAP CRISPR Knockout Consensus Signatures
Description: GRB2-related adaptor protein 2. This gene encodes a member of the GRB2/Sem5/Drk family. This member is an adaptor-like protein involved in leukocyte-specific protein-tyrosine kinase signaling. Like its related family member, GRB2-related adaptor protein (GRAP), this protein contains an SH2 domain flanked by two SH3 domains. This protein interacts with other proteins, such as GRB2-associated binding protein 1 (GAB1) and the SLP-76 leukocyte protein (LCP2), through its SH3 domains. Multiple alternatively spliced transcript variants encoding distinct isoforms have been found for this gene. [provided by RefSeq, Apr 2014] (NCBI Entrez Gene Database, 9402)
Link: https://ncbi.nlm.nih.gov/gene/9402
Set type: gene perturbation
Association: gene-gene associations by differential expression of gene A following perturbation of gene B
Measurement: gene expression by L1000 assay

Increased expression (250):
ADD3, SIRT3, CHAC1, FOLR1, EIF5A, ATF3, RCAN1, ANXA1, CA2, FABP5, IFITM1, PPBP, CEMIP, ABAT, INHBA, MAPK1IP1L, NLRP2, ID3, GABRP, SCGB2A1, DLK1, SLC16A1, EIF2S3, KRT19, STC2,
FAM171A1, ASS1, ASCL1, PTP4A1, TNNT1, CDH1, SCD, AREG, MAL, RGS4, TOX, TNFAIP6, DAXX, ITM2C, KRT5, GAP43, CRABP1, LRRC15, AK4, ERAP2, IFI6, CCNG1, MUC16, DNTT, GPX1,
CXCL12, SFRP4, SLC2A5, RGCC, MECOM, LRRC17, CLDN7, LOX, ALDH5A1, KLK10, HTRA1, LITAF, AOC1, RBM34, OXTR, SLPI, PADI2, SH3BGR, BAMBI, BEX4, MDK, ISG20, BAALC, CDC42, H1-0,
LEPROT, LRRN3, SAT1, RPP40, IFIT1, ISG15, PMP2, CHI3L2, MSMO1, TFRC, SLC15A2, OXA1L, RSL1D1, NDUFB5, MAFF, DNAJB9, LYPLA1, AKIRIN1, RSAD2, MT1M, EMP1, GNAS, RGS10, IFITM2, SELL,
ADM, MRPS16, CD200, DOK5, EVI2A, TFDP2, RANBP9, DLST, PEBP1, LMO2, F3, SCN3A, PLPPR4, COG7, ID1, SERPINA3, METRN, NGRN, RIPK2, SERPINH1, GPM6B, MYO1C, RFC5, MMP11, IFITM3,
CD58, HSPD1, LGALS3, B3GNT2, MEN1, PTK2, MXI1, MYH10, CAST, PITX3, ERGIC2, TREM1, RPP38, TNFSF4, GABARAPL2, GRB7, PROM1, RIDA, ACTA2, IL17RB, SLC17A5, ZNF165, HSPA1A, GOLGA7, BTG3,
LXN, KRT13, TIMM22, CLIC5, MRPL19, CD9, HILPDA, ADPRM, LEFTY1, ZNF277, LIMS1, CD59, H2AC6, BCL2A1, PLPBP, KLK5, NCOA4, HSP90AA1, TMOD1, CYTH1, RASGRP1, CCK, FOXG1, PF4, LMBRD1,
S100A7, SCGB1D2, MMD, CTNNB1, ICAM2, YPEL5, MLF1, RNASET2, SLC38A2, EIF2S2, RAP1B, GYPC, MYBPC1, PNO1, GLUL, COX4I1, EIF3F, COX7A2, ZNF281, ANXA3, TCEAL9, ZFP36L2, ADK, HEXB, GMPR,
ATP5F1C, GAS1, ABHD5, RCN2, TAL1, IFIT3, PDE4B, MAT2B, MME, SSR3, CNN3, FGF1, IFRD2, SMAGP, TEX10, LTF, ATP6V1H, CYB5R4, GALNT12, AP1S1, SELENOW, LZTS3, CCNC, CHMP1B, TMT1A,
ADH5, BBOX1, CRELD2, SRPX2, MT1X, EYA2, PI3, ARID4A, CNN2, MSLN, GALNT1, MCUR1, GRAMD2B, RAB29, MRPL17, SOD2, MT1F, BMP7, NDFIP1, PDIA3, COL11A1, DCK, MYL6B, PENK, IPO7

Decreased expression (249):
APOD, RPS4Y1, AKR1B10, CCL19, MYH11, NOTCH2, AGR2, TOX3, TGFBI, MLPH, NOTCH2NLA, SLIT2, DCLK1, DES, CXCL9, PMP22, AKR1C1, ALDH1A1, MAP7, CD36, ACSL1, DEGS1, NELL1, C7, TGM2,
APMAP, UBR4, GSTA4, PHACTR2, TMEM45A, CCR2, LSM5, C1QB, SPON2, FCER1G, KCND3, GPX2, TPSAB1, IRS1, MS4A6A, MAOA, CD163, OSBPL10, SETBP1, RXYLT1, KCTD12, ACTC1, AKR1C2, QPCT, CTSC,
NDNF, MMP2, AZGP1, AKR1B1, TIMP1, SLC39A6, SERPINE2, AKT1, BCHE, CDC42EP3, C1QA, CX3CR1, KANK2, ADGRF5, COPS7A, KDM5D, GSTT1, TGFBR3, PROCR, TNS3, EFHD2, PDHX, PLA2G2A, DACH1, SEMA3C,
KRT2, IMPA2, PLN, NFATC3, AMIGO2, NKG7, MGP, IRAK1, STK26, DYNLL1, TBC1D9, CD320, PLCB3, PLA1A, CTSW, OGFOD3, HOPX, CST3, DMXL2, ADO, S100A11, COL15A1, ATP2A3, PRF1, RABEP2,
SCAND1, DMBT1, PAFAH1B1, PDGFC, CPB1, FANCL, NADK, ZBTB20, OLFM4, ITPRID2, SPART, COL4A2, CSK, AHNAK2, CD93, RTN1, IRF8, CES1, COL1A1, RERE, MAF, NELL2, GATA6, CHST1, CD14,
TDO2, DPYD, TLN1, DYNC1H1, SSBP2, VPS72, AGTR1, ITGA3, LUC7L3, SYNE2, APLP2, STAB1, BAD, IGF1, RIN2, HYOU1, LPCAT1, DST, TMX4, SLC3A1, P4HB, ARID1A, ABLIM3, TYROBP, RCAN2,
KYNU, WDFY3, AKR1C3, PIP, RBM26, FRY, SIDT2, PLXNC1, FNDC3B, NOVA1, FAM193A, RBPMS, CENPE, CCL21, C4BPA, INPP5A, ATP8A1, MTCL1, ZEB2, RAPSN, TRIO, NID1, NAV2, MAP3K5, PDZRN3,
FRZB, NUSAP1, TOP2B, WDR13, CCR1, KMT5B, TNFSF13, FGFR1, CEACAM6, MYO1F, FBP1, PGC, ATP11B, SEPTIN10, SKIC2, INSM1, SMTN, BCAT2, CDC20, PNN, ACKR1, YTHDC2, MATN2, CREB3L2, LMNB2,
SEC16A, PTBP2, NUMA1, ZNF432, ALDH3A2, CAMKK2, EPB41L3, CALML5, BMI1, ASPH, CRYBG3, DPM3, CD63, RXRA, PDZRN4, PBX3, SFTPA2, FLRT3, CSTA, DUSP5, FAM13A, SLC29A1, ADAMTSL3, LONP2, ARHGAP29,
LORICRIN, SFTPC, COX17, ADGRL2, CHD9, CERK, GPNMB, WWTR1, BNIP3, CHRDL1, MMP7, SFTPB, SMARCA4, COL4A6, BASP1, SLC23A2, ACTN4, AOC3, PDK3, RRBP1, COL7A1, PIAS3, EIF3B, CADPS2
